BRD-K59317601_INK-128_MCF7_24_h_0.04_um
Homo sapiens, Harmonizome dataset LINCS L1000 CMAP Signatures of Differentially Expressed Genes for Small Molecules

Set type: small molecule perturbation
Association: gene-small molecule associations by differential expression of gene following small molecule perturbation
Measurement: gene expression by L1000 assay

Increased expression (116):
- 1060P11.3
- ABCC3 (ATP binding cassette subfamily C member 3)
- ALDH1A1 (aldehyde dehydrogenase 1 family member A1)
- ALDH1A3 (aldehyde dehydrogenase 1 family member A3)
- AMOTL2 (angiomotin like 2)
- ANXA4 (annexin A4)
- BASP1 (brain abundant membrane attached signal protein 1)
- BEX1 (brain expressed X-linked 1)
- BLNK (B cell linker)
- CAMK2N1 (calcium/calmodulin dependent protein kinase II inhibitor 1)
- CCDC92 (coiled-coil domain containing 92)
- CCN1 (cellular communication network factor 1)
- CCND2 (cyclin D2)
- CD9 (CD9 molecule)
- CDK19 (cyclin dependent kinase 19)
- CEACAM6 (CEA cell adhesion molecule 6)
- CLDN1 (claudin 1)
- CLPX (caseinolytic mitochondrial matrix peptidase chaperone subunit X)
- CRISP3 (cysteine rich secretory protein 3)
- CXADR (CXADR cell adhesion molecule)
- CYP1B1 (cytochrome P450 family 1 subfamily B member 1)
- DACH1 (dachshund family transcription factor 1)
- DARS1 (aspartyl-tRNA synthetase 1)
- DDB2 (damage specific DNA binding protein 2)
- DEFA5 (defensin alpha 5)
- DEPP1 (DEPP autophagy regulator 1)
- DKK3 (dickkopf Wnt signaling pathway inhibitor 3)
- DPP8 (dipeptidyl peptidase 8)
- ERBB2 (erb-b2 receptor tyrosine kinase 2)
- FHL2 (four and a half LIM domains 2)
- FNBP1 (formin binding protein 1)
- GALC (galactosylceramidase)
- GATA3 (GATA binding protein 3)
- GDF15 (growth differentiation factor 15)
- GOLGA8A (golgin A8 family member A)
- GOLGA8B (golgin A8 family member B)
- GRN (granulin precursor)
- GSTM3 (glutathione S-transferase mu 3)
- HES1 (hes family bHLH transcription factor 1)
- HNMT (histamine N-methyltransferase)
- IFI6 (interferon alpha inducible protein 6)
- IFITM1 (interferon induced transmembrane protein 1)
- IFITM3 (interferon induced transmembrane protein 3)
- IGBP1 (immunoglobulin binding protein 1)
- IGFBP7 (insulin like growth factor binding protein 7)
- IMPDH2 (inosine monophosphate dehydrogenase 2)
- IRS2 (insulin receptor substrate 2)
- ITGB5 (integrin subunit beta 5)
- LDLRAD4 (low density lipoprotein receptor class A domain containing 4)
- LGALS3 (galectin 3)
- MAFF (MAF bZIP transcription factor F)
- MAN1C1 (mannosidase alpha class 1C member 1)
- MBNL2 (muscleblind like splicing regulator 2)
- MID1 (midline 1)
- MMP7 (matrix metallopeptidase 7)
- MTA1 (metastasis associated 1)
- MYC (MYC proto-oncogene, bHLH transcription factor)
- MYO6 (myosin VI)
- N4BP2L2 (NEDD4 binding protein 2 like 2)
- NRIP1 (nuclear receptor interacting protein 1)
- NT5E (5'-nucleotidase ecto)
- OLFM4 (olfactomedin 4)
- ORAI3 (ORAI calcium release-activated calcium modulator 3)
- OSR2 (odd-skipped related transciption factor 2)
- PCCA (propionyl-CoA carboxylase subunit alpha)
- PCMTD2 (protein-L-isoaspartate (D-aspartate) O-methyltransferase domain containing 2)
- PCP4 (Purkinje cell protein 4)
- PDCD4 (programmed cell death 4)
- PERP (p53 apoptosis effector related to PMP22)
- PLA2G4C (phospholipase A2 group IVC)
- POLR1D (RNA polymerase I and III subunit D)
- PPL (periplakin)
- PSPH (phosphoserine phosphatase)
- PYCARD (PYD and CARD domain containing)
- QARS
- QPCT (glutaminyl-peptide cyclotransferase)
- RAP1GAP (RAP1 GTPase activating protein)
- RGL2 (ral guanine nucleotide dissociation stimulator like 2)
- RNASE6 (ribonuclease A family member 6)
- RND3 (Rho family GTPase 3)
- RPS27L (ribosomal protein S27 like)
- RPS4Y1 (ribosomal protein S4 Y-linked 1)
- RSL1D1 (ribosomal L1 domain containing 1)
- S100A14 (S100 calcium binding protein A14)
- SAMD4A (sterile alpha motif domain containing 4A)
- SAT1 (spermidine/spermine N1-acetyltransferase 1)
- SELENOP (selenoprotein P)
- SH3YL1 (SH3 and SYLF domain containing 1)
- SLC16A6 (solute carrier family 16 member 6)
- SLC2A10 (solute carrier family 2 member 10)
- SLC39A6 (solute carrier family 39 member 6)
- SMAD3 (SMAD family member 3)
- SNHG32 (small nucleolar RNA host gene 32)
- SOX9 (SRY-box transcription factor 9)
- SPATA20 (spermatogenesis associated 20)
- SPINK2 (serine peptidase inhibitor Kazal type 2)
- SPOCK1 (SPARC (osteonectin), cwcv and kazal like domains proteoglycan 1)
- SQSTM1 (sequestosome 1)
- SRPX (sushi repeat containing protein X-linked)
- ST6GALNAC2 (ST6 N-acetylgalactosaminide alpha-2,6-sialyltransferase 2)
- STOM (stomatin)
- SYCP2 (synaptonemal complex protein 2)
- TACSTD2 (tumor associated calcium signal transducer 2)
- TBC1D8 (TBC1 domain family member 8)
- TFAP2B (transcription factor AP-2 beta)
- TFF1 (trefoil factor 1)
- TGM2 (transglutaminase 2)
- TMC5 (transmembrane channel like 5)
- TNFRSF10B (TNF receptor superfamily member 10b)
- TPP1 (tripeptidyl peptidase 1)
- TRAF5 (TNF receptor associated factor 5)
- TSPAN4 (tetraspanin 4)
- VCAN (versican)
- VCL (vinculin)
- YBX3 (Y-box binding protein 3)
- ZMYM2 (zinc finger MYM-type containing 2)

Decreased expression (76):
CHORDC1, POLE2, HPGD, KIF14, RHOB, ODC1, HEY1, UBE2S, OAZ1, PCK1, NMU, PSMC3, RAPGEF5, TSPAN13, GPM6B, PTGDS, PBK, GUCY1A1, RAD51C, HMGCS1, PHGDH, SDHC, EZR, CALM1, CDK1,
TCTN1, ACOT7, ENPP2, COXFA4L2, MAD2L1, AUTS2, RAB5C, DCK, AKR1B10, TUBB3, ENO1, CSRP2, SLPI, PRDX2, GRWD1, SFTPB, EIF4G1, VAMP8, CBR1, YWHAH, CLIC5, CDC20, FABP5, SERPINA1, TAGLN2,
MALL, HMGCS2, DMTF1, BIRC5, VGLL4, DDX39A, PDLIM1, ID3, EIF5, CA2, NTRK2, LMO4, EIF5A, SKP2, AQP1, POU4F1, CYCS, BZW2, TK1, FOLR1, MYBL2, SDC2, CKS1B, SFTPA2, TRIP13,
WT1
